Modules of co-essential genes from genome-wide CRISPR screens of cancer cell lines (Wainberg and others, 2021)
Organism: Homo sapiens
Each line gives the genes, then the name.

BAIAP3, C16orf13, C1QTNF8, CACNA1H, CLCN7, CLDN6, DECR2, FAM173A, FBXL16, GNG13, HAGH, HAGHL, HBA1, HBQ1, HBZ, ITFG3, JMJD8, KREMEN2, LUC7L, METRN, MMP25, MSLN, MSRB1, NME3, NME4, NOXO1, PAQR4, PRR25, PRSS27, RAB11FIP3, RAB26, RAB40C, RGS11, RHBDL1, TMEM8A, TPSAB1, TPSG1, UNKL, WFIKKN1 -> Module 1560 (enriched for hydrogen peroxide catabolic process)
ATXN1L, PTGDR2, RAB42, RAD9B, SIRT4, ZNF732 -> Module 1561
ACKR4, C15orf32, FSTL3, RAB6B, RFPL4B, RFX6, STX11 -> Module 1562 (enriched for endomembrane system)
CSNK2A1, CSNK2A2, CSNK2A3, CSNK2B, GZF1, KANSL3, PAX1, RABGAP1 -> Module 1563 (enriched for PcG protein complex)
C6orf99, CCR6, FNDC1, GPR31, LPA, PCMT1, PLG, PNLDC1, RAET1G, RAET1L, SLC22A2, T, TCP10L2, ULBP1, ULBP2, ULBP3 -> Module 1564 (enriched for natural killer cell activation)
ASAH1, CDCA2, OR10G8, RALA, ROS1, TXLNB -> Module 1565
ASB8, CDKL4, CTNNA3, RARB, TPBGL, TWF1 -> Module 1566 (enriched for actin monomer binding)
ACTA1, ADCK3, CAPN9, CHI3L1, EPHX1, GALNT2, JMJD4, LBR, PRSS38, PSEN2, PYCR2, RASSF5, SLC35F3, TMEM63A, WNT3A -> Module 1567 (enriched for nuclear inner membrane)
CHD5, HTR1A, LAG3, MKNK2, MS4A14, RAX2, SGTB, ZSWIM6 -> Module 1568
MYLIP, PCYOX1L, RBFOX1, SOX6, VWA3A -> Module 1569 (enriched for cardiac muscle cell differentiation)
CLN5, EPYC, RBM45, RPL13A, RPL23A, RPL6, RPS3A -> Module 1570 (enriched for ribosomal large subunit assembly)
ADAD1, ALB, CFI, CISD2, ETFDH, ETNPPL, FABP2, FAM47E, HHIP, HSPA4L, INPP4B, KLHL2, MFSD8, MYOZ2, RBM46, RNF150, RRH, SCARB2, SEC24B, TLR2, TSPAN5 -> Module 1571 (enriched for receptor-mediated endocytosis)
C1orf204, FKBP1B, KCNA7, PDCD7, RBMS3, THEM6 -> Module 1572 (enriched for protein refolding)
ALDH16A1, CACNG8, CD9, HIGD1B, LPAR5, PRKAG3, RBMXL2 -> Module 1573 (enriched for endocytic vesicle membrane)
CNOT2, DCST2, LARP1, LARP4, LARP4B, RC3H1, RC3H2 -> Module 1574 (enriched for cytoplasmic stress granule)
CAND2, CD4, DNAAF3, KLK5, NAT14, NKX3-2, RDH14, ZSCAN5B -> Module 1575
ABCA6, DENND1B, OR5D18, PGLYRP3, RGS13, ZNF648 -> Module 1576
ANKRD23, NSA2, NUF2, POLR1B, RGS5, RPF2, STX2 -> Module 1577
OR1B1, OR4S2, OR52K1, PNLIPRP1, RGS8 -> Module 1578 (enriched for neuronal cell body membrane)
CERKL, CHD5, CLDN22, OR1C1, RHD, RPGRIP1, SPECC1 -> Module 1579
ARL8A, CNR2, LRP11, PSD2, PTPRR, RHOV, SLC41A3 -> Module 1580 (enriched for plasma membrane)
ABCE1, HAUS2, LSM5, NSA2, NUF2, ORC4, POLR1B, PSMA4, RARS, RPF2, RTFDC1, SKP1, SMC6, TAF1A, TTK, WDR33 -> Module 1581 (enriched for termination of RNA polymerase I transcription)
AK6, NOB1, PDCD2, RIOK2, RPS14, RPS17, RPS23, RPS25, RPS3, RPS7, SRFBP1 -> Module 1582 (enriched for cytosolic small ribosomal subunit)
ARPIN, CCDC27, GPR35, KCNMB1, RLBP1, TAAR5 -> Module 1583 (enriched for positive regulation of Rho protein signal transduction)
C4orf22, CLHC1, CYP2U1, FAM47E, HADH, MYNN, RMDN2, YIPF4 -> Module 1584
ACOXL, ANKRD39, C2orf15, C2orf49, CACNB4, CCDC138, CCNT2, CERS6, CNGA3, DAPL1, ERMN, FAM178B, FAP, GPR45, IFIH1, IL18RAP, ITPRIPL1, LYG1, MGAT4A, MITD1, RALB, RND3, RNF149, SLC35F5, SLC38A11, SULT1C2, TANC1, TANK, TBC1D8, TMEM177, TMEM185B, TNFAIP6, TSGA10, TSN, UBXN4, UPP2 -> Module 1585
AASS, ANKRD7, ASZ1, CAV1, CAV2, CFTR, CPA1, CPED1, CTTNBP2, FEZF1, FOXP2, FSCN3, GRM8, IFRD1, IMMP2L, KCND2, LAMB1, LRRN3, PPP1R3A, RNF133, RNF148, ST7, TAS2R16, TES, THAP5, TSPAN12, WNT16, WNT2 -> Module 1586 (enriched for negative regulation of endothelial cell proliferation)
ADRB3, C5orf52, LOX, MR1, NTRK1, PTGER3, RGS16, RNF144A -> Module 1587 (enriched for negative regulation of signal transduction)
FARP1, MPZL3, PAG1, PLEKHA5, RNF152 -> Module 1588 (enriched for phosphatidylinositol-3,5-bisphosphate binding)
C2orf47, OR51F2, PFDN1, RNF175, SEMA6A, TXNDC9 -> Module 1589 (enriched for protein binding involved in protein folding)
PDPN, POLB, RASL12, RNF152, RNF186, YPEL4 -> Module 1590 (enriched for DNA-dependent DNA replication)
ADD1, ADRA2C, APBB2, CD38, CHRNA9, CLRN2, CWH43, EVC2, FGFBP2, GRK4, IDUA, KCNIP4, LDB2, LGI2, MAN2B2, MFSD10, MFSD7, MRFAP1, MRFAP1L1, MXD4, N4BP2, NAT8L, NWD2, PACRGL, PCDH7, PCGF3, POLN, PPP2R2C, QDPR, RNF212, S100P, SH3BP2, SH3TC1, SLC26A1, SLC34A2, SLIT2, SMIM14, SORCS2, TBC1D19, TLR6, TMEM156, TMEM175, TNIP2, TXK, UVSSA, WDR19, ZAR1, ZCCHC4, ZFYVE28 -> Module 1591
AAED1, ALDH1A1, BARX1, C9orf40, CCDC180, CTSV, DIRAS2, FAM120A, FBP1, FBP2, FOXB2, GNA14, GOLM1, HSD17B3, IDNK, KIF27, MSANTD3, MUSK, NFIL3, NUTM2G, NXNL2, OGN, OSTF1, PCSK5, PHF2, ROR2, RORB, S1PR3, SHC3, SLC28A3, SPATA31D1, ZNF169, ZNF510, ZNF782 -> Module 1592 (enriched for obsolete signal transducer activity)
ACYP2, C10orf62, GPR37, LRRC14B, RPH3AL, TNFAIP1, USP13, ZNF474 -> Module 1593
AHSA1, CACNB4, DNAJC8, GRIA4, RPL10L, SNCAIP -> Module 1594 (enriched for AMPA glutamate receptor complex)
METTL16, RBM22, RPL18, RPL26, RPL28, RPS14, RPS17, RPS23, RPS29 -> Module 1595 (enriched for cytoplasmic translation)
C19orf57, CENPK, DIMT1, PCDH17, RPL29, TCEA3 -> Module 1596 (enriched for CENP-A containing nucleosome assembly)
CHEK1, CNIH4, EIF2S1, EIF4A3, ETF1, FAU, HNRNPK, HSPA5, HSPE1, KIF11, NEDD1, NHP2L1, PSMA1, PSMA3, PSMA5, PSMA6, PSMB3, PSMB4, PSMD14, PSMD7, RAN, RPL11, RPL12, RPL17, RPL23, RPL23A, RPL37, RPL4, RPL9, RPLP0, RPLP2, RPS13, RPS20, RPS6, RRM1, RRM2, SARS, SMU1, SNRNP200, SNRPB, SNRPF -> Module 1597 (enriched for proteasome core complex)
RPL10A, RPL30, RPL35, RPL37A, RPL38, RPL8, RPS15, RPS20, RPS21, RPS23, RPS26, RPS7, RRS1, TSEN54 -> Module 1598 (enriched for polysomal ribosome)
AK6, C3orf17, DHX33, NOP10, POP1, POP4, POP5, POP7, RPP14, RPP21, RPP25L, RPP30, RPP38, RPP40, RRP12, SHQ1, SPATA5L1, SSB -> Module 1599 (enriched for tRNA processing)
